ZC3H4
Homo sapiens, CM4AI KOLF21J CRISPRi Gene Perturbation Atlas, Harmonizome

Up-regulated genes (210):
FOXD3, TMEM229A, ACKR2, FCRL1, SMIM35, NXPE1, MRPL20, C1orf146, GLT6D1, PRRC2C, MOS, PLA2G2A, FOXN4, ZNF311, SHC2, PRAM1, REELD1, HTR6, ZNHIT2, CYP26B1, CHRNA10, OTOP1, SH2D7, RRAD, HOPX,
SMIM45, CCR9, GBX1, GJB3, EOMES, OVCH2, CCR6, DHX32, GALNT10, APOL6, DRC12, PIM2, FASLG, TH, NHLRC1, KLHL33, GDF10, C5orf52, SPINK14, OLIG2, DTYMK, TDRD6, UBR3, UBA7, ASB14,
P2RY8, EXD1, TP53TG5, ISLR2, COL17A1, LGR5, ARX, CIMIP5, ATXN7L1, REC8, UFM1, PHEX, OAS2, TRIM26, ABCE1, PCDHA8, DDN, C1orf105, FHIP2B, LY6G6D, ENPP2, CLRN1, ZBTB35, CETP, C6orf118,
ADH1B, EIF3CL, CLCN2, LEMD3, PCDHB1, PPM1L, C11orf97, SLC37A2, HPCAL4, NR1I3, SCRG1, EVI2A, GOLGA6C, NFIB, RSPO3, AGR2, HCRTR2, IL32, LGALS9, PFN4, WNT9B, LCMT1, ABCA8, CCDC17, TLE6,
PKD1L1, CFAP73, CNTN5, GJA5, BSX, PCDHB6, RGS4, MYCT1, USP26, RHOXF2, CRYBA4, NEIL1, MSMP, GTSF1, ITGB4, PVRIG, TMEM191C, C1orf35, GAPDHS, TNNI3K, NRBF2, DRICH1, GCKR, UBFD1, VAX2,
ZBTB3, C3orf80, SPDYE17, KLF4, ARSI, CFAP126, SHC4, SPATA4, CTSZ, TMEM61, CORO1A, SLC16A6, DNAH8, PLEK2, GRTP1, VDAC2, NKX3-1, PROC, ADAM20, DSTYK, CHRNG, AMN, RAB41, PITHD1, TEX29,
CASR, RASD2, CCDC177, TAL2, TBX20, CST11, ITIH2, C22orf15, VPS33A, CMPK2, TMEM235, PCDHA2, BAZ2B, ADAMTS2, ARGFX, BAZ2A, RSPH6A, FGR, NOTCH2NLB, HS3ST6, CYP2C8, LRRC61, HK3, GABRA6, AMH,
ZFP92, KY, GDF6, MYBPHL, ANLN, STAB1, HPR, FITM1, SRRM4, CCZ1B, TOP2A, YPEL4, PCDH8, CFD, CX3CL1, DMP1, B3GNT3, M6PR, CYB561A3, PLA2G4E, MST1, AADACL3, PCDHGA7, ASB4, MC1R,
C9orf152, GPR12, NLRP6, AJM1, PSD2, H4C14, FAM50A, KCNK13, DPH1, HPX
